Set: Various Tox Tumor-Infiltrating Over-Expressing GSE126973 5
Species: Mus musculus
Database: Enrichr library RNAseq Automatic GEO Signatures Mouse
Study: GSE126973
Set type: genes differentially expressed between conditions of a GEO RNA-seq study

Up-regulated or higher (250):
Eid1, C1qbp, Mrps30, Psat1, Lilrb4a, Slc7a5, Tafa3, Eprs1, Hnrnpu, Znhit2, Fam177a2, Mcm10, Ext2, Prnp, Cactin, Ero1a, Nsun2, Xbp1, Tbx21, Hnrnpab, Gar1, Hmgb2, Cdk6, Atad3a, Serbp1,
Cdkn1a, Dusp1, Ppp1r35, Trp53i11, Gnai2, Ak4, Slc1a5, Tomm20, Pimreg, Hnrnpll, HIST1H2AP, Ctla4, Lrpprc, Man1a, Celf1, Pus7, Dcun1d5, Rrm2, Srsf6, Tmem70, Jun, Dnajc3, Fbxo17, Tpi1, Dek,
Asns, Srrm2, Xpot, Chchd10, Batf3, Ubtd1, Rsrp1, Trpc4ap, Mob1a, H2ax, Trib3, Ncaph, Cep55, Map2k2, Oxct1, Rae1, Cog8, Dr1, Smyd2, Cdc20, Map3k8, Coxfa4l3, Pycr1, Letm1, Ltb4r1,
Adpgk, Bhlhe40, Cebpg, Tbl1x, Eif3b, Prpsap1, Prep, Srm, Sephs2, Socs2, Abhd17a, Acadl, Nuf2, Macroh2a1, Ywhab, Ttc13, Cdca8, Srsf11, Mt1, Hif1a, Nfil3, Smc2, Ppm1g, Eif4e3, Lrrc8c,
Egln3, Slc7a3, Tm9sf2, Mff, Creld2, Pdk3, Myc, Lrrc32, Stmn1, Gm20431, Lonp1, Uhrf1, Anp32b, Cth, Hsp90aa1, Heatr3, Polr2m, Noc2l, Rad51, Strap, Gtse1, Rasal3, Ifrd1, Fut4, Uqcrfs1,
Ndfip1, Gtf3a, Ppp3r1, Bub1, Lyar, Tcf3, Bcl2, Mtdh, Caprin1, Rbm17, Ccnl2, Ppp1cc, B430305J03Rik, Txnrd1, Serpine2, Mpnd, Vegfa, Fzr1, Impa2, Gars1, Tnfrsf9, H2aj, Slamf7, Trim35, Capn2,
Socs1, Jund, Gpt2, Aspm, Hdac2, Plk1, Cish, Odc1, Pgam1, Ccdc92, Top2a, Nsmce3, Cdc50a, Zbtb7a, Ssbp4, Galnt3, Trim27, Irak1, Cnot11, Hemk1, Birc5, Pdcd6ip, Ppp2r2a, Nap1l1, Rab10,
Lta, Lif, Ccnb2, Mycn, Vim, Tfrc, Cd47, Pdia3, Septin11, Rbms1, Tsen54, Ddx42, Rab5if, Hpf1, Bcat1, Utp18, Spc25, Bnip3, Stt3b, Pspc1, Il12rb2, Serp1, Slc39a6, Kif11, Csnk1a1,
Tmed2, Mrps24, Ergic1, Dnajc2, Stil, Gzmb, Mri1, Fignl1, Pgls, Runx3, Stk40, Srsf1, Shcbp1, Dyrk3, Rcn1, Tfdp1, Uck2, Tomm40, Rad54b, mt-Nd4, Eri1, Arl8b, H13, Hmmr, Gde1,
Rnpep, Pex7, Psrc1, Lrrc59, Mcm6, Glg1, Ppp3cc, Snx5, F2rl2, Akirin1, Clic4, Sipa1, Pitpna, Rcn2, Gsr, Rexo2, Cdc16, Ide, Ptges3, Garin3, Pclaf, Oga, Eif4ebp1, Gm14494, Nop9

Down-regulated or lower (250):
1600014C10Rik, Aamp, AB124611, Abcd1, Abcg1, Abtb1, Acaa2, Ccr9, Acp5, Acss2, Actb, Adar, Adgre5, AI467606, Akr1b1, Alkbh4, Anxa6, Ap3m2, Apol7e, Aqp3, Arfgap2, Arhgap1, Arhgap45, Arhgdib, Arl5c,
Arl6ip5, Armc7, Art2b, Art4, B3galt4, B4galnt1, Bambi-ps1, BC147527, Bcas3, Bckdha, Bin1, Btg2, Cacna2d4, Calcoco1, Card11, Ccdc22, Ccm2, Ccndbp1, Ccr7, Cd1d1, Cd247, Cd3e, Cd5, Cd6, Cd7,
Cd81, Cd82, Cd8b1, Cdc42se1, Cdc42se2, Cdip1, Cdipt, Cfap43, Chmp1a, Chst15, Ciao1, Cirbp, Clcf1, Cnn2, Cnr2, Coq8a, Coro1a, Ctsb, Ctss, Cyth4, Dcaf11, Dennd1c, Dntt, Dpf2, Dtx1,
Dusp10, Ehd3, Entrep3, Ephx1, Evl, Fcgrt, Frmd8, Gatd1, Gimap3, Gimap6, Gpr18, Gpr183, Grap, Gtf2i, H2-K1, H2-Ob, H2-T22, H2-T23, H2-T24, Hacl2, Hid1, Hpcal1, Hsd11b1, Hsh2d, Hvcn1,
Icam2, Ifit1bl1, Ifit3, Ighm, Ikbke, Il16, Il21r, Il27ra, Inpp5k, Irf7, Irf9, Itgae, Itm2a, Itm2c, Klhl6, Lars2, Lax1, Lck, Ldhb, Lef1, Lgals9, Limk2, Lipa, Lmbr1l, Lrch4,
Lsp1, Lypd6b, Map1lc3b, Map3k14, Matk, Mcrs1, Mical1, Mob2, Psap, Mtfr1l, Mtif3, Myd88, Ndrg3, Nfkbia, Nfkbie, Npc2, Cnp, Nr4a1, Nrbp1, Nsg2, Oasl1, Oasl2, Orai2, Paqr7, Pbxip1,
Pcif1, Pcsk1, Pde2a, Pde4b, Pea15a, Pecam1, Ggt1, Phf1, Phf11c, Pkp4, Plaur, Pld3, Pnpla7, Ppp1r18, Prf1, Mbp, Prkd2, Pttg1ip, R3hdm4, Rab11b, Rab37, Rab8a, Rabggta, Rac2, Rcn3,
Rgs14, Rhoh, Rin3, Ripor2, Rnf114, Rnf122, Zfp36, Rnf167, S1pr1, S1pr4, Sash3, Scml4, Selenop, Sell, Selplg, Septin1, Septin6, Sfxn3, Shisa5, Siah1a, Sigirr, Sit1, Sla2, Slamf6, Slc12a7,
Slc16a5, Slc6a19, Slfn2, Smap2, Smg9, Smpdl3a, Snx17, Stard5, Stim1, Sting1, Stoml1, Syne2, Tab1, Taf8, Tagap, Tbc1d10c, Tbc1d17, Tcf7, Tcn2, Tcp11l2, Tdrp, Tent5c, Tlr12, Tmem229b, Tmem43,
Tmem63a, Tmem9, Tnfaip8l1, Tnfrsf25, Tnip1, Tor4a, Traf2, Traf5, Trmo, Trpm1, Tsc22d3, Tspan14, Tspan32, Ttc5, Txk, Txnip, Uba7, Ubac2, Ubash3a, Ubb-ps, Usf1, Usp18, Vsir, Wbp2, Zbp1
